Pentamidine (isethionate)_J82
Homo sapiens, Harmonizome dataset Tahoe Therapeutics Tahoe 100M Perturbation Atlas

Pentamidine (isethionate) perturbation in J82 cell line (Tahoe Therapeutics)

Set type: drug perturbation
Association: gene-drug perturbation associations by differential expression of gene following drug perturbation
Measurement: gene expression by RNA-seq

Increased expression (100):
MT2A, NALF1, HSP90AA1, EXT1, IGFBP3, B2M, ERBIN, HSP90AB1, PLOD2, RPL35A, VCL, INTS6, LDHA, PHACTR1, ZSWIM6, WNT5B, ABL2, SLIT2, VIM, SMURF2, UACA, POTEF, PODXL, ABI3BP, ASPH,
FN1, ACTG1, TPT1, YWHAB, AKAP12, HSPH1, TLE4, IFI6, SEMA5A, PLSCR1, RIGI, RAD51B, RAB7A, STAT1, MARCKS, TRIO, HNRNPA2B1, FHIT, CALM1, HLA-A, NAV2, DNAJA1, TPM1, SPOCK1, TUBA1C,
TMSB10, SIPA1L3, DST, EIF2AK2, TUBB4B, KRT7, GNB1, RPS6, PRELID2, SP100, CALD1, AGAP1, ADAMTS6, RBMS3, CD59, PSMA7, SMYD3, NAV1, PRSS23, MAP4K4, RPS17, ZFP36L1, DDAH1, HMGA1, LPP,
ITGA3, DCBLD2, MAP1B, SLC16A3, FTL, IFI27, CAVIN1, IMMP2L, CCND1, BCAR3, MYO10, ANXA2, SH3RF1, RPS3, TFPI, MT1X, TGFBI, RPL9, MSN, RASAL2, HDAC9, RPL11, PTPRG, EGFR, TUBA1B

Decreased expression (100):
HSPA5 NAMPT HSP90B1 ATP13A3 SLC12A8 FTH1 GAPDH PHLDB2 AHNAK UBC GOLGA4 ARFGEF2 SOD2 UGCG SEC61A1 CANX FNDC3B B4GALT5 SPAG9 ELL2 NUP58 ZFR PIK3C2A TPD52 HIF1A
MARCHF6 ANKRD10 ARF4 FLNB RLF GSK3B CXCL8 IL6ST SMAD3 ANKRD28 NIPBL SRP54 RAD21 ZNF841 COPB1 KLF7 ZEB2 PDIA3 SEC31A JUN STAU1 SUCO OGA ANXA1 ZFAND3
PPME1 USP9X ZMYM2 PCBP2 POLR2A MYH9 TXNRD1 KDM3A CCNL1 NUP153 CSE1L KDM2A PTBP3 SPTBN1 IPO7 SMCHD1 AFAP1 LCORL P4HB ZNF292 NFKBIZ DENND4C SULF1 GMPS PJA2
NPEPPS UFM1 PDE10A PPFIA1 BHLHE40 HDLBP MBNL2 KIAA1958 OSMR TAF1D SLC25A36 ECPAS WDR45B LOC112694756 RIOK3 NOP58 COG5 DENND5A ITCH COL3A1 DPM1 NGLY1 TFG UBA2 MKLN1
